Gene list: CPC014 A375 6H-geldanamycin-10.0
Species: Homo sapiens
Database: Enrichr library LINCS L1000 Chem Pert
Set type: genes differentially expressed after treatment with a drug or compound
Resource: https://clue.io/

Up-regulated or higher (74):
FOXC2, PRCP, AURKA, PGGHG, AMPD2, ADIPOR2, CLEC16A, AMT, CCDC144A, ATP11B, ADRA1A, B3GALT1, AMZ2, RNF34, THRA, KCND3, ETF1, EXD3, CCDC59, RPA2, CDV3, ATP6V0C, FERMT2, LIMCH1, INVS,
BRCA2, ARHGAP35, KDM4C, ZNF586, ASB4, ARHGAP28, AGRN, IL6ST, CCNC, MMP1, C11orf71, ITSN1, POLG2, DHX9, IDUA, SASH3, OSER1, BATF, NCKAP1, HACD3, PLS1, IL16, DSG2, EPN2, DICER1,
ACBD3, ADCY1, NRTN, APOC4, GTF3A, INPP5D, GMFB, HCG4B, GPER1, ASGR2, GABRR2, STIMATE, CCNF, CR2, CENPS, HSPG2, WASHC3, TCF20, CBLL1, C6orf62, IFNA2, ESR1, THAP11, IL17RC

Down-regulated or lower (68):
ABHD6, ACOX1, AFF1, AKAP13, AKR1C1, ALPK1, AMDHD2, AOX1, APEH, APIP, APOE, APPBP2, ARHGDIA, ARHGEF18, ASMTL, ATP9A, BABAM2, BBIP1, BCAR3, C1orf21, CARMIL1, CCR1, CENPE, CFAP68, CGREF1,
CHIC2, COPS7B, COPS8, COX7C, CRYZ, DDR1, DKFZP434A062, DPT, DTX2, EHMT1, FFAR2, GALNT1, GCAT, GJA4, GUCY1B1, GUF1, HEG1, HUNK, HUS1, LINC00588, METRN, MRPS2, PIN1P1, POP4, POU5F1P4,
PPIE, PPWD1, PRKCI, PTPN21, RASA1, RPN1, RTN2, SLC1A1, TALDO1, TANC2, TCP10L, TEP1, TOR1A, UBE3C, ZNF821, ZNF83, ZNF862, ZWILCH
